CPC013 MCF7 6H-s1362-10.0
Homo sapiens, Enrichr library LINCS L1000 Chem Pert

Set type: genes differentially expressed after treatment with a drug or compound
Resource: https://clue.io/

Up-regulated or higher (26):
INE1, STMN1, KCNF1, GAS2, FAM149B1, MBNL1, MTMR7, CD209, ECEL1, ARHGAP25, ATXN2L, CDK10, PRY, ASPN, BHLHE40, AXIN1, KAT7, PTPRF, BBS4, GAPDH, GPR137, CIZ1, MAP2K2, OTOF, H2BC8,
CASC3

Down-regulated or lower (30):
AFF1, BDH2, BMP3, CASKIN2, CD24, CD81, CLN3, DRD1, DUSP4, EP300, ERG, FKBP4, FN1, FTSJ1, GFAP, HUNK, HUS1, IDH3A, IGFBP1, LAMB4, NPAS2, NRF1, NTRK2, OPRM1, P2RY14,
P2RY2, RBCK1, SLC26A1, SMYD3, WDR83OS
